# K562 FEDRATINIB 1ΜM 24H

Organism: Homo sapiens
Source: Enrichr library Sciplex Drug Perturbation Signatures 2025
Set type: genes differentially expressed after treatment with a drug or compound
Resource: https://jaspar.elixir.no/

Up-regulated or higher (499):
ABCB8, ABCC4, ABHD5, ABO, ACADVL, ACAP2, ACSL3, ACTR3C, ACYP2, ADAMTSL4, ADARB1, ADGRL1, ADNP, AGFG1, AHCYL2, AHI1, AKAP8L, AKAP9, ALAS2, ALMS1, ANAPC16, ANKRD10, ANKRD11, ANKRD12, ANKRD13C,
ANKRD28, AOPEP, AP2B1, AP2M1, AP3B1, APLP2, APPBP2, ARHGAP35, ASPM, ATF5, ATF6, ATG5, ATL2, ATP2B1, ATP5F1B, ATP6V0A2, ATXN7, AVL9, BABAM2, BCAS3, BCL7A, BDP1, BHLHE40, BICD1, BIRC6,
BLTP3A, BMAL2, BNIP3L, BPTF, BRCA1, BRCA2, BRD4, BRWD1, BSG, BTBD9, BTRC, BUB1, BUD23, CA8, CADM2, CALR, CAND1, CAPN7, CATSPERB, CBX5, CCAR1, CD63, CDK19, CELSR2, CENPE,
CENPF, CENPK, CEP350, CFAP70, CFDP1, CFLAR, CHEK2, CIAO1, CLCN3, CLIC4, CLIP1, CLPX, CLSPN, CLTA, CLTC, CLTCL1, CMC1, CMC2, CNOT10, CNST, COP1, COX8A, CREB3L2, CSDE1, CSNK1G3,
CSTPP1, CTNND2, CYBRD1, CYP20A1, DARS1, DCAKD, DENND1A, DGKH, DIDO1, DMXL1, DNAJC1, DOCK11, DOP1B, DST, DYNC2I1, DYNLL1, DYRK1A, EEA1, EEF1D, EGFL7, EIF2AK1, EIF3A, EIF4G3, EMP2, EPRS1,
ERBIN, ERI3, ERV3-1, ESR1, ESYT2, EVL, EXOC6B, EZR, FAM149B1, FAM168B, FBH1, FBXL17, FBXL20, FBXO9, FBXW8, FER, FLNA, FLOT1, FRRS1, FUS, GAB2, GAPDH, GAPVD1, GATA1, GFPT1,
GLB1, GLG1, GMDS, GPATCH2L, GPC5, GSE1, GSTO1, GYPE, H2AC6, H2BC15, H2BC8, H3C4, H4C3, H4C8, HEATR5B, HECTD1, HECTD4, HERC1, HERC2, HERC4, HIBCH, HIP1, HIVEP3, HLCS, HMGA1,
HMOX2, HPS1, IDH1, IGF1R, IGF2R, IPO9, IQGAP2, ITSN1, JUND, KANK2, KANSL1, KCTD20, KDM5B, KIAA1958, KIF13B, KIF1B, KLHL22, KNTC1, KRT18, KRT19, KRT8, KTN1, LAMP1, LARGE1, LASP1,
LETMD1, LIMA1, LIN52, LMAN1, LMBR1, LOC112694756, LONP2, LONRF2, LPIN1, LRIG2, LRP1B, LRPAP1, LUC7L, MACO1, MAGT1, MAP3K20, MAP3K4, MAPKAP1, MARCHF3, MARCHF6, MARK3, MAVS, MBTPS1, MCM3AP, MDH2,
MEA1, METTL15, MFHAS1, MFSD12, MICU1, MORC3, MPHOSPH8, MPHOSPH9, MRPL13, MRPS18B, MRPS25, MRPS27, MTHFD1L, MTOR, N4BP2L2, NCAPD2, NCAPG, NCOA1, NCOA2, NDUFAF6, NDUFV3, NEB, NEDD4, NIPAL3, NKTR,
NME7, NPEPPS, NR2C2, NRDC, NSD2, NSMCE2, NT5C3A, NUDT5, OGA, OLA1, OSBPL6, OSBPL8, P2RX1, P4HA1, PAN3, PAPSS1, PARD3, PARD6B, PBX1, PCCA, PCM1, PCNT, PDE3B, PDS5A, PDXDC1,
PGPEP1, PI4KA, PIAS1, PIGM, PIK3CB, PIP5K1B, PKM, PLCB1, PLXDC2, PMEPA1, PNKD, POGZ, POLR2A, POTEF, POU6F2, PPA2, PPDPF, PPM1H, PPP1R12B, PPP1R9B, PPP2R5C, PPP6C, PPP6R3, PRIM2, PRKAR2B,
PRKN, PRPF8, PSMF1, PTP4A2, PTPRJ, QTMAN, RAB10, RABGAP1L, RACK1, RAD18, RAD21, RAD51C, RBM10, RC3H1, RHCE, RHD, RHOBTB3, RIC1, RNF115, RNF138, RNF149, RNF168, RNF24, RORA, RPL11,
RPL12, RPL13A, RPL15, RPL18A, RPL19, RPL28, RPL29, RPL32, RPL34, RPL35A, RPL37, RPL37A, RPL4, RPL5, RPLP0, RPLP1, RPLP2, RPN2, RPS11, RPS12, RPS2, RPS21, RPS23, RPS24, RPS29,
RPS3, RPS4X, RPS5, RPS6, RPS6KB1, RPSA, RSF1, RSRC1, RSRP1, RTN3, S100A11, SARS2, SCAF11, SCAI, SDCCAG8, SEC22C, SEC63, SEMA3C, SENP6, SEPTIN6, SERINC5, SERPINA2, SERTAD2, SESN2, SETD2,
SETX, SFTPA2, SH3BGRL3, SIK2, SIRAL2, SLC1A4, SLC1A5, SLC2A13, SLC30A9, SLC35B4, SLC35F5, SLC39A6, SLC7A11, SLCO2B1, SLF1, SMAD3, SMCHD1, SMG6, SNAP29, SORCS1, SPC25, SPNS1, SPOPL, SPTBN1, SRFBP1,
SRSF4, SSB, SSH2, SSR1, ST3GAL2, ST3GAL3, ST7L, STAG2, STAT5A, STAT5B, STAU2, STIM1, STK24, STMN1, SULF2, SUPT3H, SWI5, SWT1, SYCP2, TANC2, TANGO2, TARS3, TASOR2, TBC1D8, TCERG1,
TCF7L2, TENM1, TEX2, TFDP2, TFF1, TGFBR1, THADA, THOC1, THSD4, TKT, TLK1, TM7SF3, TMBIM6, TMEM120B, TMEM131, TMEM245, TMEM59, TMSB10, TNRC18, TOM1L2, TOP6BL, TRIM33, TRIM44, TRIQK, TRIR,
TRPS1, TTC17, TTC3, TUBA1B, TUBB, TUSC3, TXNIP, UBE2H, UBE2I, UBE2Q2, UBE4A, UBE4B, UBL4A, UBXN4, UGGT1, UNC13B, UQCRH, USP34, USP53, VMP1, VPS13A, VPS13B, VSIG10, VWA8, VWDE,
WDR27, WDR62, WNK1, XIAP, XPO6, YARS1, YEATS2, ZBTB20, ZC3HAV1, ZCCHC8, ZFC3H1, ZMYM4, ZMYND8, ZNF33A, ZNF431, ZNF445, ZNF562, ZNF644, ZNF652, ZNF780B, ZNF83, ZNF846, ZNFX1, ZSWIM6

Down-regulated or lower (497):
AAK1 ABCA3 ABCB10 ABCF2 ABL2 ACACA ACLY ACSS2 ADAMTS3 ADGRB3 ADGRE5 ADGRV1 ADSS2 AFF4 AFG2A AGO1 AGO2 AIG1 AK1 ALDH1A2 ALKBH5 ANGPT1 ANK1 ANK3 ANKRD17
ANKS1A ANTXR2 AP1G1 ARHGAP21 ARHGAP24 ARHGAP6 ARHGEF7 ARID1A ARID1B ARID3A ARID4B ARIH1 ARPC2 ASCC3 ASH1L ASH2L ATAD2B ATAD5 ATG7 ATP2A2 ATXN2 ATXN7L1 BACH2 BARD1 BAZ1A
BCL2L2-PABPN1 BICRAL BRAF CARD11 CBFB CCDC138 CCDC88C CCNB1IP1 CCNI CCT8 CD2AP CD44 CD58 CDC14A CDC27 CDC42BPA CDC42BPB CDH12 CDK13 CDK5RAP1 CDK6 CDKAL1 CELF1 CEP85L CEP89
CHD7 CHPT1 CIAO2A CMBL CMIP CNKSR3 CNOT6 CNTNAP2 COA1 COA7 COG5 CORO2A CPEB1 CPED1 CPSF1 CRKL CRPPA CSMD1 CSNK1A1 CSNK1D CSNK1G2 CSPP1 CSTF3 CTNNB1 CUL1
CUX1 CYRIB DCHS2 DDI2 DDX17 DDX56 DEPDC1B DGCR2 DGLUCY DIAPH3 DIP2B DLK1 DMTF1 DNA2 DNAJC2 DNAJC6 DNMT1 DNMT3B DPP8 DSCAM ECPAS EIF2B3 EIF3D EIF3I EIF3J
ELF2 ELOA ELOF1 ELOVL6 EMP3 EP300 EPB41 ERI1 ERO1A ESF1 ESRRB ETF1 ETFA EYA3 FAM13A FAR1 FASTKD1 FBXL13 FBXO28 FBXO34 FBXO42 FBXW7 FDPS FGD6 FGF13
FHIT FKBP14 FKBP15 FN1 FNDC3A FOSL1 FOXJ3 FOXP1 G3BP1 GABRG3 GALNT5 GAN GART GATD1 GFOD1 GFOD2 GGA2 GIGYF2 GLS2 GLUL GNPDA1 GOLGA4 GOLGA8A GPCPD1 GRB2
GSPT1 HBG2 HDAC1 HDAC4 HELZ HIPK2 HM13 HMG20A HMGCS1 HNRNPA2B1 HNRNPU HOMER1 HOOK2 HS3ST3A1 HSP90AA1 HSP90AB1 HSPA5 IGF2BP1 IGF2BP2 ILF3 ILRUN IMMP2L IMMT INO80D INTS10
INTS8 IPO7 ITGA5 ITGAV JAK1 JAK2 JMJD1C KCNQ5 KCTD11 KHDC4 KHDRBS1 KHSRP KIF13A KIF2A KLHDC10 KMT2A KPNA4 KPNA6 KSR1 LAPTM5 LARS2 LCOR LDHB LDLR LIMS1
LIN28B LMO2 LRBA LRIF1 LRP12 LRRC8B LTBP1 LYRM7 M6PR MACF1 MAD1L1 MAML2 MAN1A1 MAP2K1 MAP4 MAPK6 MAST2 MCPH1 MEIS2 METTL8 MFN2 MINDY2 MKLN1 MKNK2 MOB1A
MON2 MPV17 MSI2 MSN MTCH2 MTDH MTF2 MUSK MVD MYO18B MYO1D MYO3B NAA15 NCKAP1 NCOR2 NDC1 NFAT5 NFATC2IP NFATC3 NFIA NGLY1 NLK NLN NMT2 NMU
NOP58 NPLOC4 NPM1 NRF1 NSD1 NT5C2 NUDC NUDT3 NUP155 NUP205 NUP210 NUP58 OAZ1 ODR4 OXCT1 OXNAD1 PARD3B PARK7 PARN PCDH9 PCMT1 PDE8A PDIA5 PDIA6 PDSS2
PDZD8 PEAK1 PGRMC2 PHACTR4 PHF12 PICALM PIKFYVE PITHD1 PKIB PLCD1 PLCL1 PLEKHA5 PLEKHB2 POLE2 POLR1A PPA1 PPARGC1B PPHLN1 PPIA PPIG PPIP5K2 PPP6R2 PRELID2 PRKAR1B PRKCA
PRKCB PRKDC PRKX PRRC2C PSMD1 PSMD14 PTGES2 PTK2 PTPN7 PTPRR PUS7 PXDN R3HDM1 RAB27A RAD17 RAI14 RAN RANBP1 RANBP2 RARS2 RBBP4 RBM15 RCC1 RCSD1 REPS1
RERE RFC2 RFX3 RHAG RHBDD2 RHEB RHOH RHOT1 RICTOR RLF RNASE1 RNASE3 RNF213 RNF26 RPL7A RPL7L1 RPRD2 RPS6KA5 RRBP1 RTN4 RUNX1 SACK1A SAFB2 SAMD4A SBF2
SCARB1 SCFD2 SCG3 SCMH1 SCN9A SEC11A SEC13 SEC31A SFXN5 SGMS1 SH3D19 SH3GL1 SIPA1L1 SLC16A1 SLC20A2 SLC25A21 SLC25A33 SLC2A3 SLC31A1 SLC35F2 SLC3A2 SLC4A2 SLC6A6 SLC6A8 SMAP2
SMARCA5 SMG1 SMYD3 SNRNP70 SNRPB SNX24 SNX29 SNX9 SOX6 SPAG9 SPATC1L SPG11 SPRED2 SQLE SREBF2 SRGAP2 SRPK2 SRRM1 ST6GAL1 STEAP1B STK11 STK4 STRIP2 STRN3 STX5
SUSD1 SYNRG TAC4 TAF1 TAF15 TAF1D TAF2 TBC1D32 TBCD TBCE TBL1X TBL1XR1 TCF12 TET2 TEX15 TFDP1 TFRC THOC2 THRAP3 TIMM17A TIMM44 TLE5 TMEM181 TMEM87A TNFRSF1B
TNPO1 TNPO2 TNPO3 TOP1 TRAF3 TRAK1 TRIP12 TSC22D2 TSLIG1 TTC19 TTC7B TWSG1 TXNRD2 UBE2D3 UBE2E1 UBE2L3 UBE3A UBE3C UBP1 UQCC1 URB1 USP39 USP7 UTRN VASP
VDAC2 VPS13D VPS53 VTI1A WASF2 WDR33 WDR4 WDR59 XRCC2 XRCC5 YES1 ZC3HC1 ZCCHC7 ZEB2 ZFPM2 ZNF106 ZNF148 ZNF3 ZNF609 ZNF721 ZNF791 ZYG11A
